# Expression In The Brain Of Mbnl1 KO Myotonic Dystrophy Mice GSE39911

Organism: Mus musculus
Source: Enrichr library HDSigDB Mouse 2021
Set type: gene signatures collected for Huntington's disease research
Resource: https://www.hdinhd.org/

Genes (28):
- Spmap2 (sperm microtubule associated protein 2)
- Sult1c2 (sulfotransferase family, cytosolic, 1C, member 2)
- Ap1s3 (adaptor-related protein complex AP-1, sigma 3)
- Mpo (myeloperoxidase)
- Asb14 (ankyrin repeat and SOCS box-containing 14)
- Lrg1 (leucine-rich alpha-2-glycoprotein 1)
- Zpbp2 (zona pellucida binding protein 2)
- Scnm1 (sodium channel modifier 1)
- Trim55 (tripartite motif-containing 55)
- Tgm6 (transglutaminase 6)
- Flywch1 (FLYWCH-type zinc finger 1)
- Dytn (dystrotelin)
- Hp (haptoglobin)
- Trpa1 (transient receptor potential cation channel, subfamily A, member 1)
- Tmem239 (transmembrane 239)
- Pf4 (platelet factor 4)
- Opalin (oligodendrocytic myelin paranodal and inner loop protein)
- Lmod2 (leiomodin 2 (cardiac))
- Rbp3 (retinol binding protein 3, interstitial)
- Rtp1 (receptor transporter protein 1)
- Clnk (cytokine-dependent hematopoietic cell linker)
- Rrh (retinal pigment epithelium derived rhodopsin homolog)
- Rpl34 (ribosomal protein L34)
- Mobp (myelin-associated oligodendrocytic basic protein)
- Snx31 (sorting nexin 31)
- Myct1 (myc target 1)
- Acta2 (actin alpha 2, smooth muscle, aorta)
- Asb10 (ankyrin repeat and SOCS box-containing 10)

Study: GSE39911
